# Pancreas dm mouse cenpx sirna, PMC6681619 (Table1)

Organism: Mus musculus
Source: Enrichr library Table Mining of CRISPR Studies
Set type: hits from tables of published CRISPR screens

Genes (34):
Akt3, G6pc2, Acox1, Fbp1, Gsk3b, Slc27a4, Pklr, Klf10, Map2k1, Vegfa, Cfd, Dusp14, Pik3r2, Prkci, Insl3, Mtor, Mapk1, Braf, Aebp1, Hk2, Prkcz, Sorbs1, Gpd1, Slc2a1, Nck1,
Fos, G6pc1, Srebf1, Retn, Dok3, Serpine1, Pparg, Ercc1, Prkcg

Study: PMC6681619
